CPC004 HA1E 6H-emetine-10.0
Homo sapiens, Enrichr library LINCS L1000 Chem Pert

Set type: genes differentially expressed after treatment with a drug or compound
Resource: https://clue.io/

Up-regulated or higher (180):
HEG1, GPR107, UGCG, BAP1, PAX8, FCHSD2, ADM, ATP6V1D, EHD2, DYRK1B, OGFRL1, GPC1, ODAD2, CD44, GIP, DDX11, RGS2, HSF1, HOMER2, CYP4A11, C1orf54, HTATSF1, VAPB, DKK3, C11orf71,
POLR1C, RAMP2, UTP14A, DPAGT1, RASA1, CTRL, EED, KAT8, ARAP3, CSTF2T, ATP6V1A, CDKN1C, OPCML, UBE2C, NPC1, AQP1, HFE, CACNG5, CCDC59, AZIN1, KLHDC8A, PWP1, KLHL35, GP9, OPHN1,
NPHP4, AP2S1, CIAO3, EEF1D, COMMD10, SLC35A1, BAG4, CREB1, DSN1, FRY, ARG2, ACTL8, DCTD, DMP1, TMEM97, ALDH7A1, CENPF, SYK, GNAT1, EIF4EBP1, CCND2, FZD8, CGGBP1, TSKU, PRCP,
ABCF2, GIN1, APOE, HDC, CEP104, ANKRD17, FLAD1, CA4, MRPL24, SRSF11, FOXC2, CDK11A, CD4, PKP3, GPATCH1, GZMA, GYS1, RAB3GAP2, CD3G, COBL, FUT6, CHI3L1, NCOA3, DNAAF2, ARHGAP28,
CALU, PPFIBP2, FDFT1, ALDOC, ATAD3A, GNAS, FOLH1, NABP1, BACH1, GLRA3, TRAM2, DSTN, ADRA2A, KCNK1, HNRNPA3, NPAS2, EVL, GGTLC1, ART3, NR1H2, CLDN7, COL2A1, HDAC6, TAF1A, DHX15,
CCL25, CCL5, HNF4G, EIF2AK1, GARRE1, GYPA, EDEM1, CD28, FGF6, RAD50, ASGR2, CASP6, EPHA3, GOLPH3, ARMH3, FXYD3, AASS, ADAMTS7, KIF5C, TCF3, TIMP2, CDK13, ARID5B, GABRG2, NR1I2,
DHRS7, AMDHD2, QKI, RAC2, EHMT1, ADO, BEX4, CRYGB, SH3BP5, AKR1A1, BRCA2, DDX17, CYP3A7, CA14, CNOT4, GRM5, GCAT, GRIN2A, OSGIN1, CD33, JPT2, GGA2, NOX4, ATP2B3, CERS4,
ATPAF2, ADRA2B, PPP2R5A, HOPX, GALNS

Down-regulated or lower (173):
ABHD6, ACAA1, ACKR1, ACTL7A, ADCY1, AFF1, AHNAK, AJAP1, AKT3, ALDH8A1, ALDOA, ANGEL2, APOL5, APPBP2, ARHGAP25, ASB8, ATG4B, ATP2C1, BIRC2, BLNK, BLOC1S1, BRD3OS, C11orf58, C5, CA12,
CABP5, CACNA1I, CALM1, CALR, CARTPT, CASC3, CBLB, CD6, CD74, CD86, CD8A, CENPC, CFAP410, CHD3, CLEC1B, CLEC4E, CLIC1, CLSTN1, CLTA, CNGB1, COL19A1, COX7C, CPA1, CPA2, CPD,
CR2, CRB1, CRTC3, CRY2, CRYBB1, CSF1, CSF2RA, CTAG2, CTBP2, CTSD, CWH43, CYP1A1, CYP2W1, DBP, DBR1, DHRS2, DHX9, DICER1, DKC1, DLG3, DNAJC12, DNAJC7, DNPH1, DOCK6, DPF2,
DPP4, DPT, DRAM1, DSP, DST, DTNA, DVL1, DYNC1LI2, EID1, ELK4, EML3, EPAS1, EPHB6, ERAL1, ETAA1, EZR, FAM135A, FAM182B, FASTKD1, FBXL6, FLAD1, FOXM1, GABRR2, GAPDH, GGA1,
GJA8, GPER1, GRM1, GTF3C2, H2BC8, HAVCR1, HBS1L, HDLBP, HEPH, HESX1, HFE, HLF, HLTF, HMBS, HMG20B, HMGN5, HNRNPDL, HOXD11, HS3ST1, HSD17B12, HSPH1, HTRA1, IDUA, IGF2R, IGHM,
IGSF3, IKZF1, IL21R, INF2, ING1, ITGA2, ITGB3, LAMB4, LYRM1, MACF1, MAPKAPK2, MAPKBP1, MELK, MEST, MNAT1, NAXD, NPEPL1, OR10J1, OSER1, PKLR, PLEKHM1, PLPP1, PPID, PPP1R14B, PRR16,
PTPRC, PUM2, RBM15B, REEP4, RETREG2, RFX5, RPA1, RPL18, RREB1, RTF2, SBSPON, SERPINB13, SIKE1, SOX11, SPINK2, SPRED2, TALDO1, TANC2, TLR4, TNFAIP8, TRIM2, VCAN, ZNF586
